GSE220520_6_v_4_ethanol_mouse
Mus musculus (genes given as human orthologs), Harmonizome dataset RummaGEO Drug Perturbation Signatures

wild type etoh replicate liver strain c57bl/6 sex male vs fat1+/ etoh lps replicate liver strain c57bl/6 sex male (RummaGEO, )

Study: GSE220520
Link: https://rummageo.com/term-search?q=GSE220520
Set type: drug perturbation
Association: gene-drug perturbation associations by differential expression of gene following drug perturbation
Measurement: gene expression by RNA-seq

Increased expression (240):
AAAS, ACP3, ACVR1B, ADAMTS4, AFDN, AGTR1, AK6, AKIRIN1, ALPK1, APAF1, APCS, ARFIP1, ARL2BP, ASNS, ATP2A2, ATP6V0C, ATP6V1G1, B3GALT1, BCO1, BLZF1, BMPER, BRIX1, C14orf119, C1orf226, C8orf76,
CAMTA2, CASKIN2, CCDC86, CCNJL, CCT6A, CD63, CDK2AP1, CDKN1A, CFAP300, CFAP69, CHMP4B, CIDEC, CLTB, COL4A1, COQ8B, COXFA4L3, CP, CPB2, CPNE8, CREB3L2, CRISPLD1, CRISPLD2, CRLF2, CSF3, CSNK1A1,
CSNK1E, CSTB, CTDNEP1, CTSL, CXCL9, CYRIB, DBN1, DDX19B, DDX28, DDX39A, DIABLO, DLGAP2, DNAH2, DNAJB5, DNAJC12, DNHD1, DONSON, DSTN, DUSP18, EIF2S1, EIF4A1, EIF4E, EIF6, EPN2, ERH,
ETS2, EYA3, FAAP20, FAM187B, FCER1A, FGA, FGB, FGG, FKBP1A, FNDC3B, FOSL2, FOXP4, GADD45G, GARIN1A, GAS2L1, GAS6, GATA6, GDE1, GJC3, GNL2, GPR62, GPX3, GRINA, GSTCD, HDC,
HEATR1, HP, HPX, IGF2BP1, IL1R1, IL1RN, IL36G, INTS5, IRF7, ISYNA1, ITIH4, KCTD19, KDM4A, LIMK1, LITAF, LRG1, LRIG2, MAD1L1, MALT1, MAP2K4, MAP3K14, MAP3K6, MEGF8, METTL1, MGAT5,
MIER2, MMADHC, MMP14, MPG, MRTFA, MTNR1B, MVP, MYO7B, NACC1, NAP1L1, NARS1, NFKBIB, NFKBIZ, NGDN, NKX3-1, NLRP12, NNMT, NOS1AP, NRG4, NUS1, OCSTAMP, OR10J5, ORM1, OSMR, PA2G4,
PAK4, PEX39, PFN1, PGM1, PGM3, PGS1, PICALM, PIM1, PLAUR, PLD1, PLIN4, PLRG1, POLR1F, PPP1R14B, PRPF31, PRPF38A, PSMB8, PSMD8, PTX3, QSOX1, QSOX2, RAB34, RASGRP4, RBM3, RCAN2,
RHBDF2, RHNO1, RIOK3, RSPH1, S100A11, SBNO2, SCARA5, SDCBP, SDSL, SEC61A2, SFI1, SLC11A2, SLC12A4, SLC37A1, SLC39A14, SLC41A2, SNX10, SOCS1, SOCS3, SOD2, SOX9, SPECC1, SPMIP3, SPRED3, SSU72,
SSX2IP, STAT3, STEAP1, STEAP4, STRN4, SUSD1, SYBU, TACC2, TANK, TAPT1, TAX1BP3, TBC1D24, TBL1XR1, TGFA, TGM2, TIFA, TIMM10B, TINAGL1, TMEM154, TMEM167A, TMEM212, TMEM87B, TNFRSF12A, TRAPPC2, TRIM3,
TSR3, TTC1, TTPAL, UBLCP1, UFD1, UPP1, VARS1, VMP1, VPS37C, WTAP, XBP1, ZBTB37, ZC3H12A, ZC3H7A, ZDHHC13

Decreased expression (394):
AAMDC, ABAT, ABCB11, ABCB6, ABCC3, ABCD2, ABCG8, ABHD14B, ABHD18, ACAA1, ACACA, ACAD10, ACADSB, ACLY, ACO1, ACSM5, ACSS3, ADGRA3, ADI1, ADSS1, AFM, AFMID, AGMAT, AGMO, AJAP1,
AKR1D1, ALDH2, ALDH5A1, ALDH6A1, ALDH7A1, ALDOB, ALX4, ANGPTL2, ANGPTL3, ANKH, APLP2, APOA2, APOC1, APOE, ARHGAP12, ARHGAP19, ARHGAP42, ARHGEF37, ARL6IP1, ARSB, ASPNAT, ASS1, ATG3, ATOSA, BCHE,
BCO2, BKGD, BLOC1S5, BMP5, BPHL, BRD3, BRI3, BTBD2, BTNL9, C1orf115, C1orf210, C2CD2, C8G, CA5A, CA8, CAB39L, CADM3, CCDC85C, CCL27, CCND1, CD300LG, CD82, CDADC1, CDH18, CDK6,
CDKN1C, CDS2, CELA1, CEP250, CGNL1, CISD1, CIT, CLDN5, CLEC4G, CNNM3, CNST, COASY, COL18A1, COLEC10, COQ9, CRHR2, CRYGS, CRYZ, CWF19L1, CYB5A, CYB5R3, CYP27A1, CYP2F1, CYP4V2, CYP4X1,
CYP7B1, CYS1, D2HGDH, DCHS2, DCXR, DDAH1, DDR2, DEPDC5, DERA, DGCR2, DHDH, DHFR, DHRS3, DHRS7, DMGDH, DOCK8, DPP4, DPYD, DPYS, DSG2, DSPP, DUT, DYNLL2, ECE1, ECHDC3,
EFEMP1, EHD3, ELOVL5, ETFRF1, ETNPPL, EXOSC7, F13B, F8, FAAH, FADS1, FAM149B1, FBLN5, FGGY, FKBP7, FLII, FMC1, FXYD1, GABARAPL1, GALM, GAMT, GAS2, GATB, GCDH, GCHFR, GCK,
GCKR, GCLM, GCSH, GGCX, GHRL, GINS4, GLUD1, GLUL, GM2A, GNMT, GNPDA1, GPAT2, GPD1L, GPD2, GPLD1, GPRIN3, GRID1, GSTK1, GSTO1, GSTT1, GSTZ1, HAAO, HADH, HAO2, HCFC1R1,
HCN4, HDAC11, HEBP1, HECTD4, HGFAC, HIBADH, HIBCH, HMGCS2, HNMT, HNRNPC, HOXB5, HPD, HPGD, HRG, HSD11B1, HSD17B11, HSD17B6, HSPD1, IDH2, IDH3B, IDS, IGFALS, IL1RAP, IQGAP2, ISOC1,
ISOC2, ITM2B, IVD, KCNAB2, KCTD2, KDM1B, KIAA0319, KIF1B, KLC4, KLHL13, L2HGDH, LACTB, LECT2, LIFR, LIN7A, LRIT1, LY6L, MACROD1, MAGIX, MAN2B1, MAOB, MAP3K4, MAPT, MARCHF8, MCCC1,
MCEE, MIP, MIPEP, MME, MMUT, MOB3B, MPDZ, MRC1, MROH7, MRPS35, MSRA, MSRB2, MTIF3, MTR, MTX3, MYCL, NDRG2, NDUFAF1, NFIX, NHSL3, NIPSNAP1, NIT2, NME4, NOTCH2, NOTUM,
NQO1, NQO2, NRN1, NRXN1, NRXN2, NTN4, NXPE2, OAT, OCIAD2, OR52H1, OTC, PAH, PAOX, PAPLN, PAPSS2, PARD3, PCCA, PCCB, PCSK6, PCYOX1, PDE4C, PEBP1, PECR, PEX7, PGRMC1,
PHLPP1, PIGR, PIH1D1, PIPOX, PKD1, PKLR, PLSCR4, PM20D1, PON1, PPP1R37, PPP6R1, PRDX5, PRKCZ, PRKD3, PRLR, PROC, PRODH, PRODH2, PRPF8, PRR36, PTGR1, PTGR3, PTS, PYGL, R3HDM2,
RAB5B, RABEP1, RARRES1, RBP4, RDH10, RDH16, RDM1, RDX, RELN, RETREG3, RGN, RIDA, RMDN2, RNF167, RNF43, RRAGD, SAR1B, SARDH, SDHA, SELENOP, SEMA3D, SEPHS2, SEPSECS, SERPINA6, SERPIND1,
SERPINF1, SESN3, SFT2D2, SGPP2, SH2D4A, SHMT1, SLC10A1, SLC16A2, SLC16A7, SLC17A4, SLC17A8, SLC1A2, SLC22A7, SLC25A21, SLC25A44, SLC27A5, SLC29A1, SLC2A2, SLC35E2B, SLC40A1, SLC67A1, SLC6A6, SMARCC2, SMC1A, SMPDL3A,
SNED1, SORBS1, SORD, SPC24, SRPX2, STARD8, STAT5B, SUCLG2, SUN3, SVIL, SYT1, TAOK3, TCEA3, TCN2, TDP2, TIMCC, TMBIM6, TMEM14A, TMEM184A, TMEM220, TMPRSS6, TNFRSF19, TPM2, TPPP, TPRKB,
TREM2, TRUB1, TTR, TXNDC16, TZMP1, UBE2H, UGP2, UGT3A1, UMPS, VAPB, VIPR1, VPS9D1, WDR86, WDR91, WDTC1, WFDC1, WRN, ZNF354C, ZNRF3
